# PPARD

Organism: Homo sapiens
Source: Enrichr library LINCS L1000 CRISPR KO Consensus Sigs
Set type: genes differentially expressed after knockdown, knockout, mutation or overexpression of the named gene
Resource: https://maayanlab.cloud/sigcom-lincs/#/Download

Up-regulated or higher (245):
ABCB1, ABLIM1, ACSL1, ADH1B, ADIPOQ, ADIRF, AGTR1, AHR, AKR1C2, AKR1C3, ALB, ALCAM, AMACR, ANK2, ANKRD28, ANPEP, APOLD1, ARF3, ARPC1B, ASCL1, ATOX1, AZGP1, BAMBI, BASP1, BCL2A1,
BIK, CADM1, CARD10, CAVIN3, CCN3, CCNA1, CCNF, CD36, CD70, CEACAM1, CES1, CHIC2, CHKA, CKS2, CLDN8, CLU, COG7, COL2A1, COL9A3, COX7A2, COX7B, COXFA4, CRABP1, CRYAB, CTSH,
CXCL12, CXCL13, DAPK1, DHRS2, DKK1, DLC1, DNAJA3, DNAJC12, DNAJC15, DNM1L, DUSP2, DUSP5, EFHD1, EIF1AX, ELF5, ENPP2, EXT1, FABP4, FABP5, FASTKD5, FGF1, FGF13, FHL1, FIS1, FKBP1B,
FTH1, FXYD3, GCH1, GGT1, GMFB, GNAS, GNG11, GPER1, GPRC5B, GPX1, GUCY1A1, HACD1, HERC6, HEY1, HMGCS1, HOMER1, HOXC10, HPGD, HPN, HSPA1A, HSPA6, HSPB8, ID1, ID4, IER5,
IFI27, IFI6, IFIT1, IFIT2, IFIT3, IFIT5, IL17RB, IL32, INTS6, IRS2, JADE3, KCNE4, KCNJ16, LAMC1, LDB3, LGALS1, LMCD1, LPL, LPXN, LTF, LYN, MAGT1, MBP, MEF2C, MIA,
MICAL2, MID1, MMP7, MPPED2, MRPL13, MRPS30, MS4A1, MT1E, MTCL1, MX2, MXRA7, MYBPC1, NEDD9, NNMT, NOTCH1, NPIPB3, OASL, PADI2, PCK1, PCLO, PCOLCE2, PCSK1N, PDK4, PDZK1, PEG10,
PENK, PGC, PHLDA1, PIP, PLA1A, PLA2G2A, PLAAT3, PLAAT4, PLEKHM1, PLIN2, PLP1, PNMA2, POLE2, POMP, PON3, PPARG, PPIF, PPP1R16B, PRKCZ, PTEN, PTX3, QDPR, RAB11FIP1, RALA, RASSF4,
RBM3, RBM34, RBP4, RCN1, RELB, RGS4, RIPOR2, RND3, RNF128, ROPN1B, RPS27L, RRAGC, RRAS2, RSAD2, SAT1, SCN3A, SEMA6A, SERPINA1, SERPINA3, SGCE, SIGLEC15, SLC4A4, SLC5A6, SLIRP, SMAD6,
SMAD7, SNRPG, SORBS2, SOX10, SPIB, SPINK1, SPINK2, SPON1, SPR, SPRY2, SQLE, SST, ST3GAL5, STAP2, STK10, STK26, SUPV3L1, SWAP70, TAC1, TARP, TCIM, THBS1, TIMM17B, TIMM22, TIPARP,
TKTL1, TMEM100, TMEM131L, TNFSF10, TNIK, TNS3, TPST2, TRIB2, TSC22D1, TSC22D2, TSPO, TYRP1, UQCR11, UXT, WASL, ZBTB20, ZNF264, ZNF395, ZNF593, ZNF652

Down-regulated or lower (244):
KRT6A, TNC, BLNK, RNASE6, RAB25, RNASET2, GYPC, CD40, VPS52, COL18A1, ELAVL1, FRYL, NELL2, USP9Y, CPS1, RPS4Y1, EIF5B, C2, PERP, NT5E, AQP3, CNPY3, MS4A6A, CTSZ, ZNF274,
ELP1, HLA-DQB1, ERBB2, GBP2, PSIP1, LYZ, SNRNP200, PGD, CEACAM5, PRPF3, A2M, MYH10, LY6D, CPOX, SERPING1, SLC39A8, MAPK14, CDC5L, HNRNPA0, ADA2, PRPF8, FBXO21, SUMO3, MELK, KRT6B,
TFAP2C, DDX3Y, KDM5D, JUP, DNMT1, ELANE, LCN2, CALML3, CEP68, AGPAT1, DEK, DEGS1, ST6GAL1, ETS2, FOCAD, NT5DC2, NARF, SERPINB9, CRISP3, PKP1, KAT2B, SLC7A1, PNN, CD209, KANK2,
PXDN, MEIS1, VSNL1, BCLAF1, GALC, PTK2, SHC1, CDA, CBS, SPG11, DHRS3, TWSG1, SELENBP1, S100A8, PI3, IMMT, MMP12, KLF1, C1QA, COL6A1, SYT17, WDR7, NREP, HOXB6, MUC16,
SELENOP, BAX, KIT, DSG1, SFN, CAV1, LYPD3, ZBED1, CLEC4A, IFITM3, RREB1, CXCL8, KRT16, RGS5, CIAO3, MMP10, CEACAM6, HLA-G, WLS, KLF3, LTB, CSGALNACT1, ADAT1, TTC3, NBPF10,
RHCG, TACSTD2, SPRR1B, HBD, ASNS, CFH, WFDC2, GAS6, DPP8, UCP2, IGFBP1, DPM3, GBP1, TFF3, G0S2, HMGA1, SCNN1A, POU4F1, RGCC, SERPINB3, EIF1AY, HS2ST1, CSNK2B, KRT1, HCLS1,
ACVR1B, HSPA13, NMU, BAG6, BRD4, PRDX2, MTA1, CAMK2N1, IVNS1ABP, UBE2H, BAG3, TMEM45A, FOXF1, TBC1D9B, HNRNPA3, CYP26A1, HLA-DPB1, TMSB15A, LEF1, GNE, HOXB2, PPOX, S100A9, KYNU, C1QB,
DENND2D, TBC1D31, SORBS3, ZNF266, FLOT1, CLTB, SPINK5, IGFBP5, OPN3, COXFA4L2, MACF1, ABITRAM, SLC4A1, MUC5B, PLAU, HLA-DQA1, CAST, GAPDH, AKR1B10, PSAT1, SERINC5, SERPINB1, RARRES1, CHAC1, SPRR1A,
SRSF4, BLVRB, GALNT12, VLDLR, NID1, CXCL9, S100A7, STX4, KLHDC2, STC1, KRT15, SNX13, USP7, RARRES2, CD99, MCOLN1, MAN2A1, RHOA, COL1A2, PFKL, INAVA, UGT2B17, CA2, CDSN, CYTIP,
SPRR2B, NTS, MNDA, CCL13, HIPK1, PTGS1, CAV2, ATP1A1, HLA-DPA1, PTPN2, ANKRD11, ANXA1, SUN1, PRAME, CORO1A, ITGA4, TMPRSS4, HOXB7, MUC4
